Organism: Homo sapiens
Source: Enrichr library LINCS L1000 Chem Pert
Set type: genes differentially expressed after treatment with a drug or compound
Resource: https://clue.io/

Up-regulated or higher (83):
- CLU (clusterin)
- GPX3 (glutathione peroxidase 3)
- BNIP3L (BCL2 interacting protein 3 like)
- GSN (gelsolin)
- IMPA2 (inositol monophosphatase 2)
- FABP4 (fatty acid binding protein 4)
- ITM2A (integral membrane protein 2A)
- MTSS1 (MTSS I-BAR domain containing 1)
- PAPSS2 (3'-phosphoadenosine 5'-phosphosulfate synthase 2)
- TACC2 (transforming acidic coiled-coil containing protein 2)
- TUBA1A (tubulin alpha 1a)
- BCL6 (BCL6 transcription repressor)
- PROCR (protein C receptor)
- PDZK1IP1 (PDZK1 interacting protein 1)
- PLA2G2A (phospholipase A2 group IIA)
- KLF6 (KLF transcription factor 6)
- NNMT (nicotinamide N-methyltransferase)
- H1-10 (H1.10 linker histone)
- ADGRG6 (adhesion G protein-coupled receptor G6)
- AKAP7 (A-kinase anchoring protein 7)
- PTK2 (protein tyrosine kinase 2)
- GABARAPL1 (GABA type A receptor associated protein like 1)
- IGFBP6 (insulin like growth factor binding protein 6)
- CEBPA (CCAAT enhancer binding protein alpha)
- FLNB (filamin B)
- TSPAN1 (tetraspanin 1)
- MAN2A1 (mannosidase alpha class 2A member 1)
- TSC22D3 (TSC22 domain family member 3)
- RBKS (ribokinase)
- YPEL5 (yippee like 5)
- ANXA4 (annexin A4)
- AKAP13 (A-kinase anchoring protein 13)
- AKR1C1 (aldo-keto reductase family 1 member C1)
- KDM5A (lysine demethylase 5A)
- MBTPS1 (membrane bound transcription factor peptidase, site 1)
- P3H2 (prolyl 3-hydroxylase 2)
- NR3C1 (nuclear receptor subfamily 3 group C member 1)
- UCHL1 (ubiquitin C-terminal hydrolase L1)
- HSD17B11 (hydroxysteroid 17-beta dehydrogenase 11)
- SKAP2 (src kinase associated phosphoprotein 2)
- AKR1C2 (aldo-keto reductase family 1 member C2)
- ALCAM (activated leukocyte cell adhesion molecule)
- PDCD4 (programmed cell death 4)
- SOX4 (SRY-box transcription factor 4)
- MGP (matrix Gla protein)
- ATF3 (activating transcription factor 3)
- CDKN1B (cyclin dependent kinase inhibitor 1B)
- CBLB (Cbl proto-oncogene B)
- RHOB (ras homolog family member B)
- ST6GAL1 (ST6 beta-galactoside alpha-2,6-sialyltransferase 1)
- MAF (MAF bZIP transcription factor)
- AKR1C3 (aldo-keto reductase family 1 member C3)
- DEPP1 (DEPP autophagy regulator 1)
- ADIRF (adipogenesis regulatory factor)
- VAV3 (vav guanine nucleotide exchange factor 3)
- MET (MET proto-oncogene, receptor tyrosine kinase)
- PDZK1 (PDZ domain containing 1)
- PNRC1 (proline rich nuclear receptor coactivator 1)
- SYNE2 (spectrin repeat containing nuclear envelope protein 2)
- APOD (apolipoprotein D)
- GPX4 (glutathione peroxidase 4)
- RETREG1 (reticulophagy regulator 1)
- RGCC (regulator of cell cycle)
- VNN1 (vanin 1)
- BLNK (B cell linker)
- APLP2 (amyloid beta precursor like protein 2)
- TFPI (tissue factor pathway inhibitor)
- CYBA (cytochrome b-245 alpha chain)
- MNAT1 (MNAT1 component of CDK activating kinase)
- TXNIP (thioredoxin interacting protein)
- H1-2 (H1.2 linker histone, cluster member)
- YBX3 (Y-box binding protein 3)
- BTG1 (BTG anti-proliferation factor 1)
- SYNGR2 (synaptogyrin 2)
- EFNA1 (ephrin A1)
- SPP1 (secreted phosphoprotein 1)
- CCNG2 (cyclin G2)
- BBOX1 (gamma-butyrobetaine hydroxylase 1)
- GPER1 (G protein-coupled estrogen receptor 1)
- SPINT2 (serine peptidase inhibitor, Kunitz type 2)
- F2RL1 (F2R like trypsin receptor 1)
- TMT1A (thiol methyltransferase 1A)
- RABAC1 (Rab acceptor 1)

Down-regulated or lower (69):
- RAC2 (Rac family small GTPase 2)
- PHLDA2 (pleckstrin homology like domain family A member 2)
- MAK16 (MAK16 homolog)
- TMEM158 (transmembrane protein 158)
- MAGEA3 (MAGE family member A3)
- STMN2 (stathmin 2)
- CADM1 (cell adhesion molecule 1)
- PI3 (peptidase inhibitor 3)
- MAT2A (methionine adenosyltransferase 2A)
- SERPINB3 (serpin family B member 3)
- JMJD6 (jumonji domain containing 6, arginine demethylase and lysine hydroxylase)
- PLAT (plasminogen activator, tissue type)
- CCL20 (C-C motif chemokine ligand 20)
- ELK3 (ETS transcription factor ELK3)
- S100A12 (S100 calcium binding protein A12)
- LCP1 (lymphocyte cytosolic protein 1)
- NOP16 (NOP16 nucleolar protein)
- CEACAM6 (CEA cell adhesion molecule 6)
- EXOSC4 (exosome component 4)
- TFRC (transferrin receptor)
- HSPA1A (heat shock protein family A (Hsp70) member 1A)
- CXCL5 (C-X-C motif chemokine ligand 5)
- MMP12 (matrix metallopeptidase 12)
- CHGB (chromogranin B)
- LEF1 (lymphoid enhancer binding factor 1)
- CCL18 (C-C motif chemokine ligand 18)
- ACTN1 (actinin alpha 1)
- PHLDA1 (pleckstrin homology like domain family A member 1)
- SPRY2 (sprouty RTK signaling antagonist 2)
- ALDH1A3 (aldehyde dehydrogenase 1 family member A3)
- F3 (coagulation factor III, tissue factor)
- LCN2 (lipocalin 2)
- BHLHE40 (basic helix-loop-helix family member e40)
- POPDC3 (popeye domain cAMP effector 3)
- EREG (epiregulin)
- SCG2 (secretogranin II)
- PLXNC1 (plexin C1)
- CHORDC1 (cysteine and histidine rich domain containing 1)
- LIF (LIF interleukin 6 family cytokine)
- MAGEA6 (MAGE family member A6)
- HSPH1 (heat shock protein family H (Hsp110) member 1)
- FOSL1 (FOS like 1, AP-1 transcription factor subunit)
- CSNK1E (casein kinase 1 epsilon)
- GREM1 (gremlin 1, DAN family BMP antagonist)
- ETV5 (ETS variant transcription factor 5)
- CCND1 (cyclin D1)
- AKAP12 (A-kinase anchoring protein 12)
- HMGCS1 (3-hydroxy-3-methylglutaryl-CoA synthase 1)
- MEIS2 (Meis homeobox 2)
- RRS1 (regulator of ribosome synthesis 1)
- MICAL2 (microtubule associated monooxygenase, calponin and LIM domain containing 2)
- SDC3 (syndecan 3)
- CDC25A (cell division cycle 25A)
- GRPEL1 (GrpE like 1, mitochondrial)
- TNC (tenascin C)
- NOP56 (NOP56 ribonucleoprotein)
- ZFP36L1 (ZFP36 like 1 zinc finger CCCH-type)
- SNAP25 (synaptosome associated protein 25)
- PRAME (PRAME nuclear receptor transcriptional regulator)
- SCG5 (secretogranin V)
- CXCL8 (C-X-C motif chemokine ligand 8)
- CEACAM5 (CEA cell adhesion molecule 5)
- CXCL1 (C-X-C motif chemokine ligand 1)
- S100A9 (S100 calcium binding protein A9)
- GBP1 (guanylate binding protein 1)
- YTHDF1 (YTH N6-methyladenosine RNA binding protein F1)
- MYLK (myosin light chain kinase)
- IL1B (interleukin 1 beta)
- PMP22 (peripheral myelin protein 22)

Gene set: LJP005 MCF10A 3H-GDC-0980-0.37
